Organism: Homo sapiens
Source: Enrichr library LINCS L1000 Chem Pert
Set type: genes differentially expressed after treatment with a drug or compound
Resource: https://clue.io/

Up-regulated or higher (129):
AASS, ABCB6, ACVR1, ADCY2, ADSL, AGRN, AKT1, ANKRA2, ANP32A, AP2S1, APC2, APOE, ARFGEF1, ARHGEF3, ASGR2, ASRGL1, ATF7IP, ATP2C1, AURKA, BCLAF1, BMP7, BTBD3, C11orf71, C2CD2L, C5,
CAPG, CARMIL1, CASC3, CAT, CAV1, CAV2, CBLL1, CCDC144A, CCDC59, CCDC81, CCL25, CCR9, CD44, CDC42EP1, CDH3, CDKN2D, CDV3, CEP72, CEP76, CHMP1B, COLGALT2, COLQ, COPZ2, CPD, CPNE6,
CREB1, CRKL, CROCC, CUL9, DCK, DDX28, DERA, DHRS12, DNAH3, EDNRB, EIF3M, EMG1, ENDOU, FAIM, FANCI, FBXL12, FERRY3, FLJ42627, FOXRED2, GHR, GLP2R, GPATCH8, GPR22, GRN, GTF2H2B,
H4C4, HBS1L, HEMK1, HGF, HLF, HNF4G, HOMER2, HSD17B11, HYMAI, IGFBP1, IL27RA, ILK, ITSN1, JUN, KCNK5, KIF5C, LAP3, LEPR, LIMCH1, MNAT1, MPIG6B, NOSIP, NQO2, PAX4, PKP3,
PLS1, PNLIPRP2, PPARG, PPP1R14B, PRCP, PRX, PRY, PTK2B, RAP1GAP, REX1BD, RFX5, RHOV, RNH1, RTF2, SLC27A3, SMNDC1, STIMATE, STX1A, STXBP2, THAP11, TRIM13, UBE2C, UBQLN2, UTP14A, UTP25,
VWA7, WASHC3, YJU2, ZNF148

Down-regulated or lower (41):
ABL1, ACOX1, AGPAT3, AGPAT4, AMDHD2, AMOT, AOX1, ATP5MG, ATP6V1D, BCL6, CASQ2, CLOCK, CTNNAL1, DAXX, DPF2, EGFR, ERG28, GAS2, GFI1B, GNA12, H2AC8, HROB, HSPA1A, HUNK, HUS1,
IFT74, IGFALS, IVD, KDM3A, KLHL22, KRT31, MELK, MYO1F, NPRL2, OR10J1, OXCT1, PPWD1, PRMT8, TAPBPL, TAX1BP1, TBC1D1

Set: CPC008 A375 6H-vu0418939-2-10.0
